# BRD-K40175214_torin-1_MCF7_24_h_3.33_um

Organism: Homo sapiens
Source: Harmonizome dataset LINCS L1000 CMAP Signatures of Differentially Expressed Genes for Small Molecules
Set type: small molecule perturbation
Association: gene-small molecule associations by differential expression of gene following small molecule perturbation
Measurement: gene expression by L1000 assay

Increased expression (54):
- 1060P11.3
- ABCC3 (ATP binding cassette subfamily C member 3)
- AMIGO2 (adhesion molecule with Ig like domain 2)
- APOD (apolipoprotein D)
- ATF4 (activating transcription factor 4)
- ATP9A (ATPase phospholipid transporting 9A)
- BCAS3 (BCAS3 microtubule associated cell migration factor)
- BHLHE41 (basic helix-loop-helix family member e41)
- CAST (calpastatin)
- CCNG2 (cyclin G2)
- CD200 (CD200 molecule)
- CD55 (CD55 molecule (Cromer blood group))
- CHN1 (chimerin 1)
- COCH (cochlin)
- CTDSP2 (CTD small phosphatase 2)
- DUSP5 (dual specificity phosphatase 5)
- EFNA1 (ephrin A1)
- ERBB3 (erb-b2 receptor tyrosine kinase 3)
- FOXO4 (forkhead box O4)
- GOLGA8A (golgin A8 family member A)
- GOLGA8B (golgin A8 family member B)
- HBP1 (HMG-box transcription factor 1)
- HES1 (hes family bHLH transcription factor 1)
- HMOX1 (heme oxygenase 1)
- ICAM1 (intercellular adhesion molecule 1)
- INAVA (innate immunity activator)
- IRS2 (insulin receptor substrate 2)
- JUN (Jun proto-oncogene, AP-1 transcription factor subunit)
- JUND (JunD proto-oncogene, AP-1 transcription factor subunit)
- KDM3A (lysine demethylase 3A)
- KIF5C (kinesin family member 5C)
- KLHL24 (kelch like family member 24)
- MARCKSL1 (MARCKS like 1)
- MS4A4A (membrane spanning 4-domains A4A)
- MTUS1 (microtubule associated scaffold protein 1)
- MYC (MYC proto-oncogene, bHLH transcription factor)
- N4BP2L1 (NEDD4 binding protein 2 like 1)
- NCK2 (NCK adaptor protein 2)
- NSG1 (neuronal vesicle trafficking associated 1)
- OPHN1 (oligophrenin 1)
- PAN2 (poly(A) specific ribonuclease subunit PAN2)
- PCMTD2 (protein-L-isoaspartate (D-aspartate) O-methyltransferase domain containing 2)
- RALGDS (ral guanine nucleotide dissociation stimulator)
- RARRES1 (retinoic acid receptor responder 1)
- SAMD4A (sterile alpha motif domain containing 4A)
- SERPINB1 (serpin family B member 1)
- SLC12A2 (solute carrier family 12 member 2)
- SORBS3 (sorbin and SH3 domain containing 3)
- TARBP1 (tRNA guanosine 2 -O-methyltransferase TARBP1)
- TRIM2 (tripartite motif containing 2)
- TUBB2B (tubulin beta 2B class IIb)
- VAT1 (vesicle amine transport 1)
- XIST (X inactive specific transcript)
- YPEL5 (yippee like 5)

Decreased expression (23):
AGT BAG3 C3 CAPN1 CDC6 DHCR7 EBP ENO1 FKBP14 LTF MCM10 MME NME1 PCLAF PFN2 PGC PRKDC RRM2 SERPINA1 SNRNP25 TK1 TSPYL5 TUSC3
